GW3965 Tumor GSE66539
Homo sapiens, Enrichr library RNA-Seq Disease Gene and Drug Signatures from GEO

Study: GSE66539
Set type: genes differentially expressed between conditions of a GEO RNA-seq study
Resource: http://www.ncbi.nlm.nih.gov/geo/

Up-regulated or higher (495):
NELL1, ZNF354B, CD46, TMBIM6, S100A6, B2M, RPL29, TGFBI, PECAM1, CALM2, DCN, RPS27, AHNAK2, RPL30, TNFAIP2, ENO1, ASAH1, HSPG2, PPIA, PPP1R18, NES, RPL13, SEC14L5, RGS5, H3-3A,
AIF1L, SMG1P1, SH3PXD2A, IGFBP4, TIMP3, CRKL, C3, SQLE, COL6A1, BMF, STMN1, YBX1, MAGED2, ZFAND5, SPTAN1, CTNNB1, ITGA8, TUBB, RPLP1, TPM3, MT-CO3, PRIMA1, HMGA2, SSR2, RPL3,
MFGE8, SMG1P3, HLA-DPA1, MCM4, HLA-DRA, GLS, BTF3, MT-CO2, COL14A1, CYP51A1, IGFBP7, TNS1, CST3, CPXM2, BCAP29, ATF4, PAICS, MATN2, RPL4, MT-CO1, ANXA6, FN1, RPS3, RPLP0, HLA-DRB1,
ADD1, SLC7A1, RPS20, FASN, MTRNR2L8, UFD1, CYBRD1, CTSB, SLC38A2, RPL6, CAPN3, FSTL1, RPL31, PEX26, PLLP, SREBF2, TRIM2, MT-ND2, ACP5, CCT3, MCM7, TYRP1, SMS, SERPING1, COL6A2,
HSPD1, FLG2, CHPF, TNS2, RPS5, CSPG5, LDHB, LAMP1, SLIT3, CSDE1, PLAT, RPL39, PLXDC2, CTSK, COL11A2, MYL6, DHCR24, ANXA5, SGK1, DLC1, SEMA3C, MAP1A, NDRG2, TUBA1B, BCAN,
RPL21, XRCC5, RPS10, CBX3, MED15, HNRNPU, HSP90AB1, RPL10A, TOMM20, GNG12, STRA6, ACTN1, SHISA2, MCM3, CCNL2, OBSL1, CANX, CDH1, RPS13, IGF2, FGL2, PCDHGC3, RPS12, MMP2, COL5A1,
PLP1, SDCBP, ZFP36L2, HMGN2, KRT2, LRP1, IMPDH2, RPS7, HNRNPD, PHLDB2, H1-0, RPL23, PAG1, FTL, MORF4L1, ITM2B, RPL27A, TRMT2A, TGFBR3, LGALS1, PCSK2, CD81, RPL41, PDE4DIP, SRSF11,
SEMA6A, EEF1B2, DAB2, RPS3A, PTMA, RPL12, UNC80, KRT1, MYH9, MICAL3, SERPINA5, RPL34, GRK3, CLSTN1, AKAP13, DDX3X, FXYD5, ABCC5, ITPRID2, TGM2, G3BP2, LRRFIP1, HNRNPK, RPL37A, PPT1,
MXRA5, PSAP, RPL9P8, SF3B1, MTRNR2L12, DGCR6L, ATP1A2, HTRA1, ACSL3, VCAN, MMP11, THBS4, LZTR1, PRELP, HLA-B, PRAG1, CNN3, BGN, SDC2, MTUS1, AHNAK, AL513122, GRIN2C, NRCAM, HEXB,
ANXA1, ACAN, MFAP4, CLIC4, SFRP1, MTCH1, CLIC1, MPEG1, PPEF2, ALDH1A1, FLNA, DGCR2, SCARB2, FNIP2, CRISPLD2, SAT1, GLG1, MTATP6P1, COL5A2, SRP9, TGFBR2, TMSB4X, FTH1, SLC39A7, RPL35A,
SRSF2, ITPR3, MT-ND1, PTPN12, HLA-E, YWHAZ, SCD, SOX4, NPM1, UBC, CDH11, HMGB1, RPS24, LPL, PLXNB1, HNRNPDL, IGHG1, ZEB2, MAP2, THAP7, FAM20C, RPL19, GRIK2, SLC22A17, LAMA5,
PDGFRB, RPS27A, NUCLEOLIN, MYO10, NRSN1, MXRA8, RHOA, BNIP3L, NBPF14, GM2A, C1orf21, ETS1, L1CAM, RTL10, GPNMB, ANK2, SNAP29, PI4KAP2, RASSF3, CNTN1, MT-ATP6, TLN1, SFPQ, XYLT1, H2AZ1,
DPYSL2, COL15A1, COMT, RPS14, RNASE1, SEMA3E, MT-CYB, FAT4, POSTN, ATP8B2, ACTG1, LIMD1, MICALL2, NUDT4, UBL3, ZFP36L1, TNS3, RPL10, CD74, EEF2, TTLL4, HSP90AA1, CAVIN1, LRRC15, SERBP1,
NACA, RPL15, MYO1B, CDC45, PI4KA, PABPC1, FADS2, TKT, PSMB4, COL1A2, MT-ND6, KRT10, SELENOP, HNRNPA1, ZNF74, TXNIP, DEK, RBM3, TPT1, NOTCH3, RPS8, CTSZ, PLN, CCT5, SERPINE2,
RPS19, FDFT1, MT-ND3, PLXND1, RPL37, RANBP1, LAPTM4B, COL18A1, ATP1B2, DCT, EEF1A1, PCDH7, AQP1, FCGBP, EDNRB, RPL24, RPL8, IGFBP6, RPS25, WSB1, RPL35, CXCL12, IGFBP2, HMGCR, PMP22,
DICER1, UGCG, LGI4, SPRED1, DGCR8, CTSD, ELN, SPARC, RPL13A, MLANA, LUM, SLC7A6, PLXDC1, RPS23, LMNA, F2R, RPS9, HNRNPA3, CACNA1B, RPL14, DPYSL3, C1S, ITGA11, FLG, HEG1,
ITGAX, COL3A1, LAMA2, EIF3E, ATP2A2, ADGRA2, HLA-DQB1, HNRNPA2B1, WIF1, KLF13, RPL7A, MYOF, HMGA1, ZDHHC8, LYZ, LAMP2, GSN, RPS15A, RPS17, HLA-DPB1, IL6ST, RPS6, TNC, COL1A1, SCARF2,
ARHGEF10, KLHL6, RPL9, JAM2, ITM2C, HDGF, CTSS, CCDC80, TSPAN3, EIF4B, PRDX1, PRKCA, BLTP1, ITGAV, VIM, NOTCH2, CEACAM1, GLUL, GPM6B, ATP2B4, PREX1, DAAM2, CAPN6, KIT, TFRC,
PSD3, RPS18, FSCN1, MARCKSL1, BZW1, CHST11, CNBP, ANTXR1, HMGCS1, FBLN2, TNFRSF14, TRAK2, SPARCL1, CYP27A1, SLC25A3, C1R, ARPC2, RPL22, NAP1L1, RPL5, PARP1, RPL7, RPSA, RPL32, COL6A3,
ELOVL5, MGP, RPS2, FDPS, RPS16, H3-3B, MME, TAGLN2, NFIX, SPTBN1, CALD1, RPL18A, CDK6, IQGAP1, RPL11, SYNE1, LSS, MT-ND4, TCF4, COL16A1

Down-regulated or lower (498):
CD44, FGFR1, ST3GAL4, PTPRD, LONRF2, TPP1, TNRC6B, COL2A1, TTYH3, ITPR2, CREB5, LAMA4, SLC24A5, SF3A1, EVC, MTRNR2L1, TGOLN2, EPHA2, ATP1A1, SEMA5A, DDX17, TSPAN14, AGAP3, ENOSF1, AEBP1,
PPFIBP1, MTCL2, GPM6A, STAT2, PCMTD2, CNDP2, RCAN1, ZKSCAN1, SCUBE2, ACTN4, COL22A1, ERC1, IFI6, ARHGEF7, MYH10, PCBP2, NOPCHAP1, STX16, DMRTA1, SERPINB9, PPM1F, PXN, MX1, FREM1, CCDC14,
CNDP1, PHLPP1, AKT1, ST3GAL2, SLC26A2, WNK1, NAV2, ANKS1A, PSME3, PTPN14, HDLBP, FKBP10, ZNF106, S100B, SRSF6, LYST, TEAD1, SELENON, DCAF7, GNAS, PTPRM, SEC14L1, LRPAP1, DST, NPR1,
SIRPA, DYNC1LI2, KCNN4, GAPDH, SOD2, SYNE2, KANK1, GPAT4, PLXNB3, MAP1B, ST3GAL1, MET, SPP1, LOXL3, ERGIC1, EFR3B, PRKY, COL12A1, BNC2, CHST6, CICP27, SMIM3, RAB3B, CD22, RP5-1022E24,
OAS3, MARF1, SEMA6D, TXNDC5, DOCK4, SF3B3, RAB5B, CYP3A5, RASEF, ACSS2, LENG8, HECTD4, WSB2, SMARCD1, CKAP4, GLCE, TAPBP, SPG7, DPPA4, FCGR2A, PHACTR1, SSH1, DUSP5, PRPF8, CNP,
MDM2, IFNGR2, ANAPC5, GOLGA8A, HELZ, PRR14L, NFAT5, COL4A2, MBP, SNTB2, ARHGAP32, DYNC1H1, NSUN5P1, ZC3H13, RAD54L2, NPEPPS, MYO7A, TRAF3IP2, ENPP2, RPAP2, SNRNP200, KIAA1549L, ICAM1, LOXL4, CDKN1A,
PLEKHH2, SUGP2, POLR2A, BCL2L1, PSG2, SEMA3B, ITGB3, TMSB10, COG4, CRYAB, SLC6A8, FABP7, MAGI2, LAMB1, CNTN4, VPS53, HSPA8, CTXND1, NAV1, EDN3, EMP2, PLA1A, C1QTNF3, USP8, STC1,
NDRG1, HPS4, RNF213, NRIP3, KPNA5, NHSL1, PYROXD2, KCTD20, SLC27A3, KALRN, GPR161, CFAP54, NDE1, APOC1, TTL, LDLRAP1, AP000769, NCOR2, DCBLD2, UGGT1, GATAD2B, APOE, APOD, SON, IGF2R,
EPG5, ITGA10, IGSF8, FARP1, UBB, ST6GAL1, BLOC1S6, EP400, PRAME, RAI1, MTRFR, PFKFB3, MCOLN3, MECP2, PRICKLE2, ADAMTS4, RARA, LRRC37A2, ORC6, PLBD2, LINC02210, RNF157, SERINC5, THBS2, TMEM178B,
SACK1A, PLXNB2, DDB1, PACSIN2, FTO, TRIB2, AMOTL1, SRRM2, ETV5, WIPF1, RP11-10O17, ANKRD52, SLFN5, HERC2, PLEKHA4, ERCC1, OGT, NEDD4, CYFIP2, SPRY4, DAG1, NT5DC3, CCDC50, CDK2, ITGA3,
PARP14, NPLOC4, SH2B3, SERPINA3, UBR4, LAMA1, DDX5, EP300, TAOK1, ABL2, BTBD9, ST6GALNAC2, STAT3, DUSP6, SYMPK, HSPA5, SOX11, HNRNPUL1, LRRC37A4P, NOMO2, TIMP1, NUP210, PLCG2, AC009060, PRRC2B,
WDR74, NBL1, FAT1, UCN2, CHL1, COTL1, CICP4, DNMT3A, ZC3H7B, MKRN1, SNRNP70, WARS1, ATP10B, KCNA2, BECN1, ATXN3, REV3L, SYNM, MYEF2, PTPA, RBP5, MSI2, SFT2D2, CREB3L2, NOL4L,
PTTG1IP, COL4A1, CLSTN3, PTPN3, LIF, IGFBP3, CALU, DIP2C, MCAM, TF, WASH5P, STXBP1, GOLGA8B, APLP2, KDM5A, MORC4, VAT1, ARID1B, CABIN1, ROBO1, PPP1R12B, TMEM45A, CPNE5, FKBP9, HIVEP3,
TTC3, ARHGAP31, CNTN6, NBR1, TYR, AP1G1, LRRK1, BEST1, INPP5F, DUSP4, PTPN13, MOXD1, PDIA4, EHBP1, CSRP1, WNK4, RANBP10, DIP2C-AS1, MLEC, NCOR1, FURIN, CSPG4, PLEKHB1, NUP98, ZPR1,
CLDN1, CD63, RELN, HMCN1, PABPC1L, ETV4, SULF1, RP11-124L9, HERC2P2, SRGAP1, DBI, EDEM1, SLC5A3, STOM, SQSTM1, FNDC3B, TESC, NOMO1, LNPK, OPHN1, RGS12, STAT1, ARNT2, MAP4K4, ITGA7,
PREP, PGF, KIAA1328, BACE2, MELTF, TBC1D8B, PLEKHO2, BACH1, PIGT, MIPOL1, KMT2D, GAS7, MAVS, PCDH9, SRPX, SMAD2, SMG1, PLEKHH1, USP22, FXYD3, ALDH1A3, NOMO3, CDCA7L, UBE2Z, CNTNAP3B,
CBX5, GOLGA3, PFKFB4, MAP3K11, HNRNPA1P54, LRATD2, PI15, FCRLA, TANC1, HRNR, JRK, SINHCAFP3, BICD1, WHRN, UBA1, ACTB, MGAT5, EGR1, C2CD3, AKAP6, CTSA, SEC16A, POLR1A, SRCAP, AFF4,
MMP1, FAM241A, TM7SF3, FMN1, SORT1, ERBB3, CEP170B, CD47, ADGRB1, POLR2J3, KIF13A, BHLHE40, SDC3, ATP11A, SERPINH1, NPAS2, TIMP2, PKM, CEMIP, ADGRG1, CUX1, HUWE1, GPRC5B, MIA, TOR1AIP2,
NQO1, LEF1, MYO5A, GRIA1, IL1RAP, SATB1, PMEL, AC004980, LONP2, IGF1R, CIAO1, GPI, SCG2, MCFD2, PHLDA1, PYGB, PITPNA, CYP4V2, MMP9, RPL28, UBAP1L, AKT2, SND1, SHC1, PCSK5,
UPP1, AKAP12, FARP2, TSPAN7, GRB10, GREB1, TFCP2L1, KIF5C, BIRC6, NPC1, VAT1L, TMEM229B, RPS4Y1, PDE3B, AKT3, GANAB, ST8SIA5, P4HB, NEDD4L, GNS, NID1, CCND1, GIT2
